Gene set: GSE225869 1 V 0 TEMOZOLOMIDE HUMAN
Species: Homo sapiens
Database: Enrichr library RummaGEO DrugPerturbations 2025
Study: GSE225869
Set type: genes differentially expressed after treatment with a drug or compound
Resource: https://rummageo.com/

Up-regulated or higher (496):
AACS, AAGAB, ABHD15, ABHD3, ACBD7, ACER3, ACSF2, ADAMTS4, AGO3, AHCYL2, AKR7A2, ALKBH5, AMIGO1, ANKRD42, ANKRD54, ANKS1A, ANTXR1, AP3M1, APBB3, APLP1, APLP2, ARFGEF1, ARFGEF3, ARHGAP19, ARHGEF11,
ARL6IP1, ASB8, ASNS, ASRGL1, ATG2A, ATG4D, ATMIN, ATOSA, ATP11B, AUP1, AURKB, B4GALNT1, B4GAT1, BACE1, BLM, BRD2, BRPF3, BSDC1, BUB1, C5orf34, C9orf72, CALCOCO2, CALM1, CALML6, CAMK2G,
CAMK4, CAMKK2, CAMKMT, CAPN5, CAPRIN2, CASC3, CC2D1A, CCDC85A, CCNDBP1, CCNE2, CCNF, CCP110, CCPG1, CDAN1, CDCA2, CDCA5, CDCA8, CDIPT, CDK7, CDKL5, CENPI, CENPN, CEP104, CEP170B, CEP19,
CEP85, CERK, CHKA, CHORDC1, CHTF18, CIZ1, CKAP2L, CLASP2, CLSPN, CLTCL1, CNTROB, CORO2A, CPE, CPNE3, CPNE5, CPT2, CSRNP2, CTR9, CYTH2, DAG1, DCAF15, DDIAS, DENND3, DENND4C, DGCR2,
DGKQ, DHDDS, DHRS2, DHTKD1, DHX29, DLL1, DMAP1, DMTF1, DMXL2, DNAJC24, DNM1, DPY19L1, DSN1, DVL3, EDEM3, EFR3B, EGFL7, EGR1, EIF1, EIF4E3, EIF4EBP2, ELMOD1, ELMOD3, ELOA, ELOVL4,
EMC10, EML6, ENO2, ENTPD4, ENTPD5, EPS15, ERCC3, ERCC6, ERLEC1, ERLIN2, ERMP1, ERN1, ETFDH, ETNK1, ETV1, ETV5, EVI5L, EVPL, EXT2, F5, FAM171B, FAM217B, FAM222A, FAM8A1, FANCG,
FANCM, FBXO3, FBXO9, FIG4, FMN2, FN3KRP, FNBP1, FOCAD, FPGT, FRG2, FXR2, FZD6, GALNT11, GCC1, GCH1, GDF11, GGA2, GK5, GLCE, GLE1, GLMN, GNLY, GNPDA2, GNPTAB, GOLGA8B,
GOLM1, GOLM2, GORASP1, GPAM, GPRASP2, GRB2, GRM5, HAGH, HEATR5B, HECTD1, HECTD4, HEXB, HGSNAT, HIF1AN, HMGN2, HOMER2, HSD17B4, HSPA12A, HYAL3, ICA1L, IFT52, IMPA1, INKA2, INPP4A, INTS7,
INTS8, IQGAP3, ITPR2, JAK2, KAT2B, KCTD13, KDELR2, KIAA0513, KIF1B, KIF3B, KIF3C, KIF4A, KIF5C, KLC3, KLHL27, KNL1, KRABD5, LANCL1, LDLRAP1, LGMN, LMBR1L, LMLN, LRCH3, LRCH4, LRP10,
LRP11, LRRC14, MACO1, MAN1C1, MAN2B1, MAN2B2, MAP3K3, MAP3K6, MBTPS1, MED13, MED24, MED29, MEPCE, METAP1, MFSD6, MINPP1, MMP15, MOGS, MOSPD1, MPHOSPH9, MRI1, MTOR, MXD1, MYO1D, NAGK,
NAP1L3, NATD1, NBPF3, NCKIPSD, NCOA1, NCSTN, NDFIP1, NDRG3, NDST2, NEK2, NEMP1, NEO1, NFS1, NIBAN1, NLGN2, NPTXR, NRBP1, NSFL1C, NT5DC1, NUDT16L1, NXF1, NYNRIN, ODF2, OGA, OR2B6,
OS9, OSBP, OSGIN1, P3H1, PCDH10, PCSK7, PCYOX1, PDCD6IP, PDE4DIP, PDE6D, PDLIM3, PER1, PEX11A, PGBD1, PGM2, PHC1, PHF20L1, PHTF1, PHTF2, PIGH, PIGS, PIK3R4, PITHD1, PITPNA, PKP4,
PLAGL1, PLPPR2, PNMA1, PNPLA2, POGLUT2, POLH, POLR2A, POMGNT2, PPARA, PPIP5K1, PPP2R1B, PPP2R5D, PRKAR2B, PRKCA, PRKD2, PRNP, PROSER3, PSMB2, PSMD2, PSMD3, PTGES2, PTPN18, QRICH1, RAB3IP, RAB43,
RAB5B, RAD54B, RALGAPA1, RBL2, RBM47, RC3H2, REEP1, REST, RETREG2, RGPD1, RHNO1, RNASEH2C, RNASET2, RNF10, RNF111, RNF20, RNF40, RORB, RRM2, RRM2B, RSRP1, SAMD4B, SARAF, SCAMP3, SCARB2,
SENP2, SERINC3, SERPINA6, SERPINI1, SESN1, SFI1, SGO1, SGO2, SGSM3, SHCBP1, SHISA7, SLC12A6, SLC13A5, SLC16A10, SLC1A1, SLC1A4, SLC25A30, SLC25A4, SLC2A9, SLC30A3, SLC30A4, SLC35A1, SLC35D1, SLC35F5, SLC49A4,
SLC4A8, SLC6A4, SLC7A11, SLC8B1, SLC9B2, SLF2, SLX4, SMOX, SMPD1, SNPH, SNTA1, SNTB2, SNX14, SNX9, SOCS4, SOS1, SPAG5, SPATS2, SPPL2A, SPTLC1, SRP68, SRSF5, SRXN1, ST3GAL6, STIM2,
STMN1, STOX1, STRADA, STRIP2, STXBP1, SUOX, SYNRG, TADA2B, TAF2, TAX1BP1, TBC1D10B, TBC1D20, TBC1D26, TBC1D7, TBC1D9B, TBX2, TCAF1, TCF19, TESK1, TESK2, TGFB1, TGOLN2, TINF2, TM7SF3, TMED8,
TMEM131, TMEM175, TMEM245, TMEM259, TMEM265, TMEM50B, TMEM59, TMEM8B, TMOD2, TMX4, TNKS2, TOP3A, TOR1B, TOX4, TP53I13, TRAPPC11, TRIM62, TSTD1, TTBK2, TTC14, TUBA1B, TUBB3, TUBB4B, UBE2A, UBE2C,
UBL7, UBR2, UBR3, UHMK1, ULK1, ULK2, UNC119, UNC13B, UNC45A, URGCP, USP30, USP5, VASH1, VCP, VIPAS39, VPS39, VPS4A, VSIG10, WDCP, WDR47, WDR62, WRAP53, XPC, YJU2B, ZBTB11,
ZBTB38, ZCCHC24, ZDHHC7, ZFYVE28, ZNF138, ZNF184, ZNF260, ZNF318, ZNF331, ZNF391, ZNF441, ZNF445, ZNF45, ZNF483, ZNF664, ZNF687, ZNF697, ZSWIM5, ZSWIM8, ZYG11B, ZZEF1

Down-regulated or lower (1000):
A2M, ABCA13, ABCC1, ABCC2, ABCC3, ABCE1, ABLIM1, ACACA, ACOD1, ACTG1, ACTG2, ACTN4, ACTR1B, ACTR3, ADAM12, ADAM17, ADAM19, ADAM9, ADAMTS14, ADAMTS15, ADAMTS6, ADGRG1, ADGRL1, ADGRL3, ADO,
ADORA2B, ADSS2, AEBP2, AFAP1, AGAP1, AGPAT5, AGPS, AHNAK, AHNAK2, AIF1L, AIMP1, AIMP2, AJUBA, AKAP1, AKAP12, AKR1C1, AKR1C2, AKR1C3, ALCAM, ALDH18A1, ALDH1B1, ALPK2, ALPP, AMIGO2, AMMECR1,
AMOT, ANGPTL2, ANK1, ANKRD1, ANKRD28, ANKRD33B, ANKRD50, ANO1, ANP32A, ANP32E, ANXA1, ANXA2, ANXA3, ANXA8L1, AOC1, AOPEP, AOX1, APBB2, APEX1, APOBEC3C, APOL6, ARHGAP12, ARHGAP18, ARHGAP22, ARHGAP24,
ARHGAP26, ARHGAP29, ARHGAP9, ARHGEF4, ARL4C, ARL6IP5, ARPC5, ARRDC3, ARSJ, ASB1, ASCL5, ASIC1, ASS1, ATAD1, ATG5, ATIC, ATP1A4, ATP1B1, ATP1B3, ATP5PB, ATP6V1C2, ATP8B1, ATXN1, ATXN10, ATXN7L3B,
B3GNT5, B4GALT1, B4GALT5, BABAM2, BACE2, BCAT1, BCCIP, BDNF, BHLHE40, BHLHE41, BICD1, BLACAT1, BMP2, BMP2K, BMP4, BNC2, BRIX1, BTBD3, BTN3A3, BYSL, BZW2, C11orf71, C1QBP, C1QTNF1, C3,
CACNG4, CADPS, CALB1, CALCRL, CALD1, CAMK2N1, CANX, CAP1, CAPN2, CAPZA1, CAPZB, CARD6, CAV1, CAV2, CAVIN1, CAVIN2, CBX3, CBX5, CC2D2A, CCDC47, CCDC50, CCDC80, CCDC91, CCDC9B, CCL2,
CCN4, CCND1, CCT5, CD109, CD180, CD24, CD34, CD44, CD70, CD82, CDC42BPG, CDC42EP3, CDCA7, CDH11, CDH13, CDH2, CDH5, CDK4, CDK6, CDV3, CEMIP2, CERS4, CFHR2, CHD3, CHIC1,
CHML, CHN1, CHRDL1, CHRM3, CHST3, CIART, CLDN1, CLEC1B, CLEC7A, CLIC4, CLIC5, CLIP4, CLMP, CNKSR3, CNN3, COASY, COBLL1, COL11A1, COL12A1, COL14A1, COL17A1, COL1A2, COL5A2, COL7A1, COL9A3,
CORO1C, CP, CPA6, CPSF3, CRYBA1, CRYBG1, CSDE1, CSRP2, CTNNB1, CTSB, CTSC, CTSS, CUEDC1, CUL4B, CXADR, CXCL10, CXCL14, CXCR2, CYB5B, CYTH3, DARS1, DAZAP1, DAZAP2, DDR1, DDR2,
DDX18, DDX24, DDX3X, DDX56, DENND2B, DHCR24, DHCR7, DHRS3, DHX15, DHX33, DHX34, DIO2, DKC1, DLAT, DLG1, DMRT1, DNAAF19, DNAJC5, DPAGT1, DPH2, DPH5, DPYD, DPYSL3, DRAM1, DSG2,
DST, DTNA, DUT, DYRK2, DYSF, EDIL3, EDN1, EDN2, EEA1, EEF1A1, EEF1E1, EFEMP1, EFHD2, EFNB2, EGFR, EGLN3, EHBP1, EHD4, EHF, EIF2A, EIF2B5, EIF2S1, EIF2S3, EIF3A, EIF3B,
EIF3E, EIF3H, EIF3M, EIF4A1, EIF4A2, EIF4B, EIF4H, ELANE, ELF3, ELOVL5, ELOVL6, ENC1, ENO1, ENTPD6, EPAS1, EPB41L2, EPHA4, EPHA5, EPS8, ERC2, ERGIC1, ERRFI1, ETF1, ETS1, ETS2,
ETV6, EVA1A, EZR, F3, FABP7, FADS2, FAHD2A, FAM13C, FAT1, FBL, FBN2, FBXO32, FERMT1, FGF13, FGFBP1, FHL2, FILIP1L, FJX1, FKBP1A, FLG, FLNA, FLNB, FMNL2, FMO4, FNDC3B,
FOSL2, FOXN3, FOXP2, FRAS1, FREM2, FRMD3, FRMD4A, FRMD5, FRMD6, FSTL1, FTSJ1, G3BP1, GAB2, GABRE, GALNT15, GALNT5, GAR1, GART, GASK1B, GBE1, GBP1, GBP2, GBP5, GCLM, GDI2,
GDNF, GFPT1, GFRA1, GJA1, GLIPR1, GLIS3, GLMN, GLRB, GLS2, GLUL, GMNN, GNG12, GNL3, GNPDA1, GPATCH4, GPC4, GPC6, GPD2, GPM6A, GPRC5A, GRB10, GRIK4, GSAP, GSPT1, GTF2F2,
GTPBP4, HAS3, HDAC2, HDAC9, HDDC2, HDGF, HDGFL3, HEATR1, HEY1, HHLA1, HIF1A, HNMT, HNRNPA0, HNRNPA1, HNRNPA2B1, HNRNPA3, HNRNPAB, HNRNPC, HNRNPD, HNRNPDL, HNRNPK, HOXB3, HS6ST2, HSP90AB1, HSP90B1,
HSPA5, HSPA9, IARS1, IDS, IFFO2, IFITM3, IGFBP4, IGFBP5, IGFL4, IL1RAP, IL20RB, IL32, IL7R, IMPDH2, INHBA, INSYN2B, IPO5, IPO7, IQGAP1, IRF4, IRX1, IST1, ITGA6, ITGAV, ITGB1,
ITGB4, ITGB8, ITM2B, ITPRID2, IVNS1ABP, JADE2, JAG1, JPH2, JPT2, KCNB1, KCNIP3, KCNK10, KCNK2, KCNMA1, KCNN4, KCNQ5, KCTD12, KDELR2, KHDRBS1, KIAA1217, KIAA1671, KIF26B, KIF6, KIRREL1, KIRREL3,
KITLG, KLF6, KLF7, KLHL5, KLK10, KMO, KPNB1, KRR1, KRT14, KRT15, KRT16, KRT5, KRT78, KRT8, KRT80, KRT81, KTN1, LAMB3, LAMC1, LAMP2, LARP1, LARS1, LASP1, LAYN, LBR,
LDHB, LDLR, LDLRAD3, LDLRAD4, LDOC1, LEPROT, LETM2, LGR6, LIMA1, LIMS1, LINGO3, LMCD1, LMNA, LMNB1, LMNB2, LNX1, LOXL2, LOXL4, LPAR6, LPP, LRATD1, LRIG1, LRIG3, LRMDA, LRP12,
LRP1B, LRPPRC, LRRC17, LRRC2, LRRC8D, LRRFIP2, LRRK1, LSAMP, LTAP1, LTV1, LYAR, LYPD1, MACF1, MALT1, MAMDC2, MAML2, MAP1B, MAP2K6, MAP3K5, MARCKS, MBNL2, MCC, MCU, MDN1, MEGF10,
MEST, MEX3C, MFAP3L, MFAP5, MFGE8, MGAT5, MGST1, MICALL1, MINDY4, MIX23, MKRN1, MMP2, MOB1A, MOG, MRAS, MRPL15, MRPL24, MRPL3, MRPL33, MRTO4, MSL3, MSLN, MSN, MTA3, MTAP,
MTCL1, MTHFD1, MTHFD1L, MTURN, MTUS1, MUC16, MUC6, MUSK, MVP, MYBBP1A, MYBPH, MYC, MYH9, MYL12A, MYLK, MYO10, MYO1B, MYO1E, MYO5B, MYOF, NAA25, NAB1, NABP1, NACA, NAGLU,
NANOS1, NANOS2, NAP1L1, NAT14, NBEAL2, NCAM1, NCBP2AS2, NDRG1, NEBL, NEDD4, NEDD9, NEK6, NEK7, NES, NF2, NHS, NLGN4X, NOB1, NOD2, NOLC1, NOP58, NPM1, NPR2, NPS, NR3C1,
NREP, NRG1, NRM, NRP1, NRP2, NSUN2, NT5DC3, NTN1, NTN4, NTRK2, NTRK3, NUAK2, NUDCD1, NUP93, OGFRL1, OGT, OLFML2A, PA2G4, PABPC1, PADI1, PAICS, PALD1, PALLD, PALM2AKAP2, PAPPA,
PARM1, PAWR, PBX2, PCDH18, PCDH20, PCDH9, PCDHB11, PCDHB16, PCDHGA5, PCDHGC3, PDCL3, PDE1C, PDE7A, PDGFB, PDGFC, PDGFRA, PDIA6, PDLIM2, PDLIM5, PDXK, PEG10, PELI2, PER3, PFAS, PFKFB3,
PFKP, PFN2, PGAM4, PGK1, PGM2L1, PHLDA1, PHLDB2, PHYHIPL, PI15, PIGW, PIK3AP1, PIK3CA, PIP4K2A, PITPNM3, PKP2, PLAT, PLAU, PLEKHA1, PLEKHB1, PLEKHG1, PLEKHS1, PLK2, PLOD2, PLPP6, PLS3,
PLSCR1, PLXDC1, PLXNA2, PM20D2, PMEPA1, PMM2, PNPT1, PODXL, POLR2B, POSTN, PPA1, PPARGC1A, PPFIBP1, PPL, PPM1G, PPP1CB, PPP1R14B, PPP1R14C, PPP2CA, PPP2CB, PPP3CA, PPTC7, PRDM1, PRDX5, PRELID3B,
PRICKLE2, PRKDC, PRNP, PROB1, PRPF38B, PRPF40A, PRRX1, PRSS12, PRSS23, PRSS35, PSD3, PSD4, PSMB8, PSPC1, PSPH, PTEN, PTMA, PTN, PTPN12, PTPN14, PTPRB, PTPRE, PTPRF, PTPRG, PTPRK,
PTPRR, PTPRZ1, PUM2, PUM3, PXDC1, PYCR1, PYGB, PYGL, QKI, RAB12, RAD21, RAD23B, RAI1, RAI14, RAN, RANBP1, RARB, RASGRP3, RBBP4, RBM12B, RBM3, RBM33, RBMS2, RBMX, RCC2,
RCN1, RCSD1, RERGL, RHOA, RHOBTB1, RIN2, RIOK3, RIPOR2, RNASE1, RND3, RNF144B, RNF145, RNF169, RNF217, ROBO1, ROBO2, RPIA, RPL11, RPL3, RPL5, RPL6, RPL7L1, RSL1D1, RSL24D1, RSU1,
RUBCNL, RUNX1, RUNX2, RWDD2B, RYBP, RYR2, S100A10, S100A11, S100A2, S1PR1, SBSPON, SCD, SCG2, SCGB3A2, SCRN1, SDC2, SDK1, SEC14L1, SEC63, SELENOF, SEMA3A, SEMA3B, SEMA3C, SEMA6B, SEPTIN2,
SEPTIN7, SERBP1, SERINC5, SERPINB5, SERPINE2, SERPINF1, SERPINF2, SERPINH1, SERTAD4, SESTD1, SET, SF3B1, SH3KBP1, SH3PXD2A, SHB, SHLD2, SINHCAF, SLC11A2, SLC12A2, SLC12A7, SLC16A9, SLC1A3, SLC25A13, SLC2A1, SLC2A12,
SLC38A1, SLC38A11, SLC38A2, SLC38A3, SLC39A10, SLC4A7, SLC5A3, SLC8A1, SLCO4A1, SLITRK6, SLK, SMIM13, SMIM15, SMIM29, SNRPD2, SNTB1, SNX5, SNX8, SOAT1, SOD2, SORBS2, SORL1, SOSTDC1, SP3, SPAAR,
SPARCL1, SPCS2, SPECC1, SPEG, SPOCK1, SPTSSB, SREBF2, SRPX2, SRSF1, SRSF3, SRSF7, SRSF8, SSBP2, SSR1, SSR3, SSRP1, ST3GAL1, ST3GAL4, ST6GALNAC5, STAMBP, STAT3, STC1, STEAP1, STEAP3, STK17A,
STN1, STOM, STON2, STT3A, SUCLA2, SUCO, SULF2, SUSD4, SYNC, SYNCRIP, SYNPO, SYT12, TAC4, TADA3, TBL1XR1, TCIM, TCOF1, TCP1, TEK, TENM2, TET1, TEX9, TFCP2L1, TFRC, TGFB2,
TGFBI, TGM2, THBS1, THRA, THSD4, TIMP2, TIMP3, TKT, TLE5, TLL1, TLR3, TM4SF1, TMEM100, TMEM158, TMEM63C, TMOD3, TMSB4X, TMTC1, TMTC4, TNFAIP2, TNFRSF21, TNFSF10, TNNC1, TNS3, TOMM20,
TOX, TOX3, TOX4, TP53, TP53I11, TP63, TPCN1, TPD52L1, TPM1, TPM2, TPM4, TPRG1, TRIB2, TRIM2, TRIM22, TRIO, TRPS1, TSHZ2, TSLIG3A, TSPAN14, TSR1, TTC7A, TYMS, U2AF1, UAP1,
UBASH3B, UBE2H, UBE2J1, UBE2K, UGCG, UNC80, UTP25, UTP4, UTRN, VAPA, VARS1, VASP, VCAN, VCL, VDAC1, VDAC2, VEGFA, VEZF1, VIM, VLDLR, VMA21, VMP1, VOPP1, VPS37B, VTCN1,
WARS1, WDR1, WDR3, WDR43, WNT5A, WNT7B, WWC1, WWTR1, XRCC5, YWHAQ, YWHAZ, YY1, ZBED11, ZBTB2, ZC3H7B, ZEB1, ZFAND5, ZFP36L1, ZMIZ1, ZNF121, ZNF326, ZNF462, ZNF488, ZNF608, ZNF827
